DNER
Homo sapiens, CM4AI KOLF21J CRISPRi Gene Perturbation Atlas, Harmonizome

Up-regulated genes (257):
AASDHPPT, ABHD15, ACP4, ACRV1, ADGRG3, ALOX12, AMBN, AMN, APOLTP, ASCL1, ASCL2, ATOH8, B3GNT8, BCL10, BRD4, BSND, BTG4, BTNL2, C12orf75, C16orf86, C3AR1, C8orf74, CA7, CABCOCO1, CADM1,
CALCB, CAT, CD28, CDC42EP5, CFAP157, CFAP61, CFAP74, CIART, CIMAP1B, CLN5, CPA5, CPHXL, CTRC, DAND5, DBX2, DCLK3, DCLRE1B, DENND10, DNAAF6, DRC5, DRG1, DTNA, DYRK3, EFCC1, EGR2,
EIF2S1, ELOB, EOGT, EPOP, EPX, ERFL, FAIM2, FAM187B, FBXO15, FETUB, FKBP1C, FLT1, FMNL2, FRAT1, FSD1, FSD1L, FXYD4, G6PC2, GALNTL5, GALR3, GATA5, GCKR, GGN, GLYATL3, GPR12,
GPRC6A, GRK7, GSDMB, GSDME, H2BC26, H4C14, HBA1, HCRT, HES2, HLF, HTR3E, HYOU1, IDUA, IHH, IL1RAP, IRAG2, ITIH1, KCTD4, KIAA1210, KIF6, KLC1, KLHL40, KLK13, KLK14, LBHD1,
LEFTY1, LMAN1, LMNTD1, LMO1, LONRF2, LRRC38, LRRC43, LRRC56, LY6L, LY96, MBOAT4, MC5R, MEIG1, METTL1, MFAP1, MFAP2, MICU1, MPPED1, MROH2A, MS4A6E, MYO16, MYO7B, N4BP2, NCAM1, NCLN,
NDST4, NENF, NFIX, NKRF, NLRP10, NPR3, NR2F2, NR4A3, NT5C1B, NT5E, NWD2, OASL, OCM, OLFML3, OOSP3, OR2AT4, OR2F1, OR51A7, OR51B5, OR52K1, OR52K2, OR5H2, OR6X1, OTP, OVOL3,
P2RY6, PCDH12, PCDHGA12, PCDHGA5, PDCL2, PFN4, PIBF1, PIP, PITX2, PIWIL1, PKD2L1, PLA1A, PMEL, POF1B, POPDC2, PPBP, PPP1R3G, PPP4R4, PRIM2, PRKCQ, PRR29, PRSS50, PSAPL1, QTMAN, RAB33B,
RAPSN, RASGRF1, RBP4, RBPMS, REG4, RGS4, RIPOR1, RIPPLY2, RRP1B, SAA2, SCLY, SDHAF1, SEC14L2, SFN, SH2D7, SHISA8, SHOX, SIGLEC11, SLC22A11, SLC22A14, SLC22A9, SLC26A1, SLC2A13, SLC44A2, SLC5A11,
SLC6A17, SLC6A18, SLC9C2, SMIM22, SNAI2, SP5, SPDEF, SPDYE4, SPINK6, SQOR, SST, STAMBP, SULT2A1, SYCP3, SYT15, SYT5, TAGAP, TAS1R1, TAS2R19, TBC1D2, TBPL2, TDRD3, TEKTL1, TERB1, TET1,
THSD8, TLR5, TMC8, TMEM275, TMPPE, TNFRSF14, TRIM17, TRIM63, TRIM73, TRPC5OS, TSHZ2, TTLL1, U2SURP, UBA7, UGT1A10, UNC45B, UPB1, UTS2R, VWC2L, WEE2, WFDC1, XCL1, XRRA1, ZACN, ZMYND15,
ZNF334, ZNF598, ZNF618, ZNF705A, ZNF770, ZNF776, ZNF784
